Organism: Homo sapiens
Source: CM4AI KOLF21J CRISPRi Gene Perturbation Atlas, Harmonizome

Up-regulated genes (195):
PAX8, PDZK1IP1, AEBP2, WNT10B, ATP13A4, TM4SF20, DNAJB13, PPP1R14C, HIGD1C, ZNF121, ARHGAP22, RAX2, CAND1, LRRC3C, ZACN, CD209, TTLL2, MUC22, S100A5, RNF113B, RALGPS2, ELOVL3, C4orf33, RPSA2, CELA3B,
RTP2, RHBDD3, CTXND1, RDH8, TAF1B, IL27, PRSS54, ANKRD30B, PMCH, SLFN14, PTGS2, ODAPH, PTH, MLH1, SMAP1, MYH8, ARHGEF25, LOC124909439, BIRC3, OR1F1, SPRN, AVPR1A, HMX1, SMPD1, CLSTN2,
TMPRSS11A, CCDC86, CCNB3, NR0B1, SARAF, GRAPL, MCRIP1, TMC5, RGCC, TRPM1, KCNJ16, MPZL2, TMEM200C, CSTA, GPR26, IFNL4, OR51I1, PMP2, CNGB1, WFS1, BTBD16, RAX, KCNN4, KIF13A, FAIM2,
OSBPL10, ELAPOR1, OOSP4A, DEFB123, ANKRD2, CCR6, RNF183, HTRA4, TEKT1, TBX22, S100B, FOXC1, MUC5AC, MMP13, DERPC, APOBEC1, VCX3A, HBZ, VSX1, TACSTD2, COL22A1, SIRPB2, CMTM5, SLC39A14, ASCL3,
CARD16, BSX, NGRN, ISLR, B3GNT8, FAM120AOS, CCDC154, NTF4, CYP4F12, NTRK1, TMEM45B, COL6A5, NGB, DHFR2, RAB9A, ELAVL2, STMN4, NNMT, CDC20, ZNF383, TECRL, CDK5R2, AANAT, ACR, STIMATE,
NOTCH2NLC, LOC128125816, ACVR2A, CLNK, CFAP99, ORC6, GPN3, HTR3D, CFAP206, QSOX1, CACNA1S, HEATR5B, MUSTN1, OR7C1, STPG1, TGM5, FBXL8, LY6G5C, ITGAD, DCBLD1, TPPP3, FAM81B, CASQ1, GPBAR1, PLPP4,
CDH19, GOLGA7B, MTMR1, RPL3L, CHRDL2, OTUD6A, S100A1, GJD3, WFDC8, NKAPD1, AP1S2, ZNF292, NDOR1, CYP21A2, SLC9C2, GPAM, CLEC1B, MS4A18, CDV3, CACNG3, CD160, ROPN1B, ARHGAP15, RIN1, FGF21,
C19orf67, BANF2, PTGDR2, KCNT2, CPO, ARR3, R3HDM4, VWA3B, GREM1, DSPP, NR1H4, OR6F1, SLC4A1, GPR101, KCNF1, VWA7, PXT1, OOSP3, GZMA, APOA5

Silenced gene: TMEM107
